# LJP006 LNCAP 3H-BI-2536-3.33

Organism: Homo sapiens
Source: Enrichr library LINCS L1000 Chem Pert
Set type: genes differentially expressed after treatment with a drug or compound
Resource: https://clue.io/

Up-regulated or higher (54):
- ACOT7 (acyl-CoA thioesterase 7)
- AKAP8L (A-kinase anchoring protein 8 like)
- BAG3 (BAG cochaperone 3)
- BST2 (bone marrow stromal cell antigen 2)
- C7 (complement C7)
- CAPN1 (calpain 1)
- CCNA1 (cyclin A1)
- CD55 (CD55 molecule (Cromer blood group))
- CDKN1A (cyclin dependent kinase inhibitor 1A)
- CDKN1C (cyclin dependent kinase inhibitor 1C)
- CRIP2 (cysteine rich protein 2)
- CYP4B1 (cytochrome P450 family 4 subfamily B member 1)
- DDIT4 (DNA damage inducible transcript 4)
- DDX3Y (DEAD-box helicase 3 Y-linked)
- DHCR24 (24-dehydrocholesterol reductase)
- DNAJB1 (DnaJ heat shock protein family (Hsp40) member B1)
- EIF1AY (eukaryotic translation initiation factor 1A Y-linked)
- EPS8 (EGFR pathway substrate 8, signaling adaptor)
- EZR (ezrin)
- G0S2 (G0/G1 switch 2)
- GADD45B (growth arrest and DNA damage inducible beta)
- GAL (galanin and GMAP prepropeptide)
- H1-2 (H1.2 linker histone, cluster member)
- H2AC6 (H2A clustered histone 6)
- H2BC12 (H2B clustered histone 12)
- H2BC12L (H2B clustered histone 12 like)
- H2BC21 (H2B clustered histone 21)
- H2BC4 (H2B clustered histone 4)
- H2BC5 (H2B clustered histone 5)
- H2BC6 (H2B clustered histone 6)
- H2BC7 (H2B clustered histone 7)
- H2BC9 (H2B clustered histone 9)
- IFITM1 (interferon induced transmembrane protein 1)
- INSIG1 (insulin induced gene 1)
- JUN (Jun proto-oncogene, AP-1 transcription factor subunit)
- KDM5D (lysine demethylase 5D)
- KIF2C (kinesin family member 2C)
- NR4A2 (nuclear receptor subfamily 4 group A member 2)
- PCNA (proliferating cell nuclear antigen)
- PCSK6 (proprotein convertase subtilisin/kexin type 6)
- PLS3 (plastin 3)
- PMAIP1 (phorbol-12-myristate-13-acetate-induced protein 1)
- PPP1R15A (protein phosphatase 1 regulatory subunit 15A)
- RGS10 (regulator of G protein signaling 10)
- RGS16 (regulator of G protein signaling 16)
- RPL37A (ribosomal protein L37a)
- SCD (stearoyl-CoA desaturase)
- SERPINB7 (serpin family B member 7)
- STXBP1 (syntaxin binding protein 1)
- TFRC (transferrin receptor)
- TSPAN13 (tetraspanin 13)
- TXNIP (thioredoxin interacting protein)
- UAP1 (UDP-N-acetylglucosamine pyrophosphorylase 1)
- VAMP1 (vesicle associated membrane protein 1)

Down-regulated or lower (75):
ADAMTS5, AHR, AKR1B1, AKR1C1, AKT3, ALCAM, ANPEP, ARID5B, ATF1, ATXN1, AZGP1, BASP1, CCN2, CKAP4, COL15A1, CSGALNACT1, CSTA, CXCL14, CYP1B1, DKK1, DLD, DST, EMX2, EPB41L3, FGFR2,
GBP1, GIMAP4, GLIPR1, GPR171, HLA-DPA1, IL2RA, JADE2, KCTD12, KEAP1, KRT14, KRT5, KRT7, KYNU, LPAR1, LSM6, LTF, MAP3K4, MAP7, MMP7, MSMB, MYBPC1, NIBAN1, NTRK2, NUP62, OBI1,
PDE4B, PIP, PLAGL1, PLPP3, POSTN, PTGER4, RHOBTB3, S100A7, SIRPA, SLC7A11, SMAD1, SNAP25, SPART, TACSTD2, TBX3, TCF7L2, TFEC, TFPI2, TLE1, TNFSF10, TSKU, TSPYL5, VCAN, XIST, ZFP36L2
